Gene list: CPC017 ASC 24H-cyclosporine-10.0
Species: Homo sapiens
Database: Enrichr library LINCS L1000 Chem Pert
Set type: genes differentially expressed after treatment with a drug or compound
Resource: https://clue.io/

Up-regulated or higher (57):
IRS4, DPF2, PAX4, SQLE, ORC1, HSD17B11, KDM4A, MRPL15, SYTL2, COPS7B, PPP2R5D, PLXDC1, CPD, HUS1, ITPK1, ERLIN1, ALOX5AP, SLC29A1, ACTL7A, IFNGR1, KCNN4, TRIM13, ADGRG1, TCTN1, TBC1D1,
PODXL, PPP1R14B, SLC22A1, OGFRL1, SLC30A10, EBLN2, CHMP4A, CEP104, EBNA1BP2, POLR3F, NTRK2, OXA1L, LGR5, KDM4B, TAPBPL, CTRB2, IFT74, ABCD3, UBQLN2, CDH3, NRL, CCL25, NOX1, SMYD3, ASRGL1,
EIF2B3, PLCE1, KCNQ1DN, PLSCR2, HUNK, DNAJB4, NUBP2

Down-regulated or lower (38):
- KLF3-AS1 (KLF3 antisense RNA 1)
- ABCG1 (ATP binding cassette subfamily G member 1)
- CD84 (CD84 molecule)
- CREB3L1 (cAMP responsive element binding protein 3 like 1)
- DTNB (dystrobrevin beta)
- IFNA2 (interferon alpha 2)
- ARMCX6 (armadillo repeat containing X-linked 6)
- ATXN7L1 (ataxin 7 like 1)
- C6orf62 (chromosome 6 open reading frame 62)
- MAPKAPK2 (MAPK activated protein kinase 2)
- ANKRA2 (ankyrin repeat family A member 2)
- HBB (hemoglobin subunit beta)
- CRYZL1 (crystallin zeta like 1)
- CCL5 (C-C motif chemokine ligand 5)
- EIF4E2 (eukaryotic translation initiation factor 4E family member 2)
- ATF4 (activating transcription factor 4)
- CD27 (CD27 molecule)
- EML3 (EMAP like 3)
- DKC1 (dyskerin pseudouridine synthase 1)
- DSP (desmoplakin)
- ACTB (actin beta)
- CALM1 (calmodulin 1)
- ARHGAP33 (Rho GTPase activating protein 33)
- CMA1 (chymase 1)
- NGRN (neugrin, neurite outgrowth associated)
- TMEM109 (transmembrane protein 109)
- CD33 (CD33 molecule)
- YJU2 (YJU2 splicing factor homolog)
- CADM4 (cell adhesion molecule 4)
- NUP133 (nucleoporin 133)
- CPNE6 (copine 6)
- RECK (reversion inducing cysteine rich protein with kazal motifs)
- MELK (maternal embryonic leucine zipper kinase)
- DNAJC1 (DnaJ heat shock protein family (Hsp40) member C1)
- ADAM3A (ADAM metallopeptidase domain 3A (pseudogene))
- DMAC2 (distal membrane arm assembly component 2)
- AP4E1 (adaptor related protein complex 4 subunit epsilon 1)
- CNOT4 (CCR4-NOT transcription complex subunit 4)
